# CRCGN016_MCF10A.TP53.M_24H:O14

Organism: Homo sapiens
Source: Harmonizome dataset Carcinogenome Chemical Perturbation Carcinogenicity Signatures
Set type: small molecule perturbation
Association: gene-small molecule perturbation associations by differential expression of gene following small molecule perturbation
Measurement: gene expression by L1000 assay

progesterone 32.21 um perturbation at 24 h in MCF10A.TP53.M (Carcinogenome)

Increased expression (363):
COMP, IL1B, ST6GALNAC2, PEX11A, CIAO3, RELB, CHIC2, WIF1, POLD4, FHL2, NUCB2, MSRA, MINDY1, PTGS2, DHRS2, EDEM1, SERPINE1, VEGFC, HBA1, GLRX, CADM1, SPAG4, STK10, PKIG, CYP24A1,
ITGAV, SQOR, DUSP4, G0S2, IL4R, SYNGAP1, DECR1, DNAJB2, ZMIZ1, DUSP6, GFOD1, PLAUR, INPP4B, APOL1, KBTBD2, TNFRSF6B, TRIB1, RAP1GAP, ACAA1, CIRSR, SRC, GCC2, ATOSB, UBQLN2, CSF2RB,
SLC16A4, ANGPTL4, PROS1, SLC2A10, NTM, TG, TSHR, RAB31, DENND2D, NIT1, TRANK1, TPO, LMF1, ELMO1, GSTM3, YEATS2, ACOX2, FAT1, SEMA3C, HMGA2, MMP9, TIMP2, NCF2, DCSTAMP, BCL2A1,
ASAP2, COL8A2, ITGA2, TIMM17B, RUSC2, GPR137B, CRELD1, TUBG2, VPS9D1, TCIRG1, CLIC3, HEG1, PDGFA, MLLT11, SIL1, LRCH3, CCDC90B, TBC1D31, IL6, PCK1, GDPD3, IL1A, EPHA2, HMOX1, SYNC,
TMCC1, DFFA, PLS1, CEP170, NRIP1, FKBP14, GARRE1, NT5E, ABCC1, ST3GAL1, COPG1, YIPF4, JHY, ZNF23, KRT33B, CSF3R, DIP2A, MMP24OS, PLXND1, INHBA, EFR3B, MINPP1, SLC13A3, RB1CC1, IFI6,
DYNC1I1, GNAI1, SPOCK1, ARMCX3, UBE2L6, GABARAPL1, LARP6, WIPI1, RALA, FOS, BSDC1, RHBDF1, IER3, RRAS, RAG1, EIF4G3, SOX9, CALCOCO1, GNL1, ARHGAP22, EHD1, JCAD, DKK3, DMTF1, KLHL36,
PTPRK, LHPP, NINL, SKIC2, COLQ, MAFF, PRRG1, SULF1, ARL14, ACADVL, FOXO4, SOX4, OSBPL2, PLOD2, PLAU, FBXL12, CDH4, PHF13, RDH5, EGR1, SLC12A8, FHIT, ZNF223, H2AC6, MXRA5,
MEGF8, ADAMTSL4, LIF, PLAG1, HGSNAT, UCMA, NDE1, PKIA, NHERF4, IRGQ, CCNG2, ALAS1, STX1A, ANKH, SPANXB1, CCDC92, STX4, GPRC5A, SDC4, PTHLH, MAN2C1, ANXA1, E2F5, WBP4, EFHD2,
CEMIP, HAUS2, ZNF492, GSPT2, MAP3K7CL, STRA6, ZBED2, C2CD2, SYNPO2, IRS1, MAN2B2, CLUL1, RIPPLY3, ENPP1, BCL10, PTPN7, SMIM29, DAPP1, SAMD14, PLA2R1, DMRT1, QSOX1, INSIG2, TMEM40, GBP1,
AQP8, APOBR, DNASE1L1, DLGAP4, PLEK, GPR153, NAA80, GJC2, PGF, IL25, CYP27B1, KDM6B, IQSEC3, LUC7L, ADGRG1, TM7SF3, CAPRIN2, TTC28, UGDH, THBS2, KRT3, ULBP2, RAB11FIP3, TCF7, REM1,
ITGB5, HYI, NXPE4, ISLR, ARSA, PDZD7, GPR3, CACNB4, TEX2, RGS16, NALF2, TVP23B, CACNG2, CYP4F8, SEMA7A, LRRC2, DRD1, EFEMP2, PLA2G4C, HBEGF, ACBD3, ZBTB10, IFT20, LRP10, SLC2A4,
KRTAP1-1, NALF1, THY1, SCARF1, OCM2, RAB4B, LPGAT1, BCAS1, MYL9, TMC7, UBA7, CST1, RNF170, PSG4, ACVRL1, TSHZ2, CCT8L2, ABCA2, AKT3, MC1R, ITFG1, FBN2, APBA3, PIGZ, PADI2,
SEC14L2, FAAP24, CLDN14, S100A12, NME8, BNIP3L, LXN, YPEL5, APOL3, ARHGEF2, ADRA2B, CSNK1E, HPS4, KRT23, AFAP1, UNC13A, KRT38, LMO2, SUGCT, HMGCL, BDKRB2, B3GAT1, CDPF1, CBY1, VLDLR,
TMEM254, ERGIC2, KLHDC2, ADGRG3, PODNL1, COL11A1, DKK2, SZT2, KCNK2, COL5A2, SLC1A6, STAG3, SLC26A4, TMPRSS5, LAMTOR5, PIGL, COL5A1, PVRIG, SLC2A1, ELAPOR1, WNT11, FGF5, FCHSD2, SEMA5A, ADAM9,
SLC35A1, MACO1, MARK4, CA4, DYNC2I1, TRIM49D2, VEGFA, DAZL, NGLY1, STYK1, PIK3C3, CES3, HCFC1R1

Decreased expression (406):
CDC45, TSC22D3, MCM3, PCNA, ADRB2, PSMG1, MYBL2, CD320, UQCR10, CDK4, EZH2, RFC2, CDC20, COG2, BIRC5, ATF5, STMN1, PLK1, GRWD1, NUP85, ANKRD10, POLE2, PARP1, FOXM1, DCK,
POLA2, MRPL12, PAFAH1B3, DDIT4, ANXA2, FKBP5, FABP5, GINS2, PSRC1, MCM10, SHMT1, PPP2R1A, DHRS7, MRPS2, HSD17B10, SH3D19, NFKBIA, WASHC4, TRIM28, RAN, NLRP2B, PAICS, FEN1, CDK1, HSPD1,
UBE2C, ATP5F1B, KIF20A, SRSF2, PIMREG, CDCA3, SUPT16H, MRPS7, UBE2S, CCT3, OXA1L, ASF1B, LDHD, CCNB2, PRMT5, PARP2, ZNF26, ELAC2, TOP2A, CLN6, NCAPH, PTGES3, INTS3, SNRPF, CENPM,
DDX39A, COX6A1, GPS1, GFUS, CIAPIN1, MTA2, PDSS1, POLR2I, CIRBP, SNRNP25, EIF4A3, DTYMK, TIMELESS, ZNF134, NCAPG2, NUSAP1, ABCF3, CENPA, COX8A, PRMT1, ATRIP, C1QBP, RUVBL2, ITGAE, CCDC86,
NHP2, SLC25A10, SF3B4, ATP6V0B, FN3KRP, TRIP13, CDC6, SNRPC, PRR15L, WDR77, PRPF4, ZBTB24, AKT1, RPS5, HADH, FAU, IPO4, TMPO, GNPDA1, SAE1, RPL18, CASC3, SYPL1, CCNF, ILK,
UTP20, ERI3, CCNA2, FANCI, NAPSA, COQ2, UQCRFS1, ILF2, RNASE7, MS4A6A, NPR2, POP5, RBM23, UBIAD1, MEPCE, NUP205, PUS1, GNB1L, NPM3, KIF4A, MCM5, STOML2, RRM1, GLO1, SUV39H1,
LRIG1, BCS1L, MRPS16, PFN1, PXMP2, PRPF31, NAT10, APEX1, ZDHHC6, WDR83OS, CCT5, ANAPC1, HNRNPAB, SRSF3, USP1, NPLOC4, CSTF2, ATP5F1A, POLR2D, CHAF1B, SCARB1, PMF1-BGLAP, IRAK1, PAXIP1, CENPN,
NSDHL, DLGAP5, POLR2L, COMMD10, GET3, PGAM4, SNRPD2, CLOCK, TDP1, AMDHD2, ADGRE5, HSPBP1, MAP3K6, UNC119B, DNAJB1, CSK, HNRNPM, THAP12, ANAPC5, RBM14-RBM4, METTL17, EIF2B1, TMSB10, TUBA4A, ZNF282,
ARFIP2, ISOC2, SIVA1, GTF2A2, FIBP, SRSF9, PRC1, AURKB, TRDMT1, DDX46, RPL36A, KAT5, TACC3, POP7, TMEM160, NUP62, MRPL23, POLE, PRKAG2, JADE2, PMPCA, TMEM109, EMD, MRPL42, DPH2,
SF3B5, DCTN4, AQP3, DHX8, USP13, GPATCH3, LSM2, NEIL3, ZNHIT2, PPP1CA, RPLP0, XRCC6, POLR3K, CDCA8, RNF130, JPT1, CENPX, HSP90AB1, ATP5MC1, RPL18A, OXCT1, PRPF19, NUBP2, SRMS, FOXC1,
XPO1, RPP30, GTPBP8, ZNF207, PHB2, RPA3, CENPU, NOP2, SLC25A3, ZNF551, KAT7, TOMM6, ERH, DCTD, UBE2M, AURKA, BAG1, RPP25, HIRIP3, AFG3L2, URB2, CRY1, PGRMC1, MCM7, NT5DC2,
PSMC4, SSR4, POLR3B, GINS3, RPL29, EEF1B2, PSMD3, CLTA, MPZL1, DUS1L, ZNF211, ARF5, AP2S1, TIMM10B, RPS2, ZNF35, IARS2, NNT, ATP5MF, SDAD1, EP400, ENDOG, FBL, LSM4, ARL6IP4,
ENO1, PUF60, DENND4B, EIF3I, NEMP1, PSMD6, NOC4L, RITA1, TROAP, YKT6, ADORA3, TRMT5, COASY, RPP40, ARL10, RIOX2, TATDN2, USP39, SSRP1, SSR2, LOC102724594, TRAPPC2L, DNM1L, HAX1, PBK,
TMOD3, FTL, ATP5MC3, SEC61A2, SLIRP, MS4A4A, RPL8, POLR1A, KRT10, UQCRC1, RAB5C, ARMC7, EXOSC10, PSMD8, IFITM3, RPL39, CEBPZ, TMEM147, GMDS, RPLP1, CD180, MCM6, LBR, RPS19, GPD2,
NDUFA3, ABT1, SMARCD2, TK1, RPL27A, SPC25, POLD1, BARD1, TIMM44, MTPAP, SNRPB, MIS18A, CKS1B, DSN1, ADISSP, PRCC, MFN1, PLOD3, TUBB4B, SNX11, ELAVL1, TMEM168, RPL23A, MDH1, ACSL1,
NOP16, MELK, KRT14, CD81, MAFB, PSMB5, TBP, PCGF1, MRPL3, TUBA1C, CWF19L1, HACD3, BLMH, PRPF8, MTHFD1, AIMP2, KIF14, TIPIN, RPS15A, SZRD1, PSMB3, TMEM126B, TRMT112, RPS3A, WRAP53,
RPS27, SLC43A3, TUBGCP3, RPS23, QDPR, RPS27A
